CPC006 VCAP 24H-manumycin a-10.0
Homo sapiens, Enrichr library LINCS L1000 Chem Pert

Set type: genes differentially expressed after treatment with a drug or compound
Resource: https://clue.io/

Up-regulated or higher (33):
- CALCRL (calcitonin receptor like receptor)
- DCAF8 (DDB1 and CUL4 associated factor 8)
- FKBP1A (FKBP prolyl isomerase 1A)
- PTK2B (protein tyrosine kinase 2 beta)
- NPY (neuropeptide Y)
- IGFBP1 (insulin like growth factor binding protein 1)
- WASHC3 (WASH complex subunit 3)
- LOC100170939
- TP53 (tumor protein p53)
- AASS (aminoadipate-semialdehyde synthase)
- ABCA1 (ATP binding cassette subfamily A member 1)
- EYA2 (EYA transcriptional coactivator and phosphatase 2)
- HBB (hemoglobin subunit beta)
- ALOX5AP (arachidonate 5-lipoxygenase activating protein)
- KCND3 (potassium voltage-gated channel subfamily D member 3)
- NEU2 (neuraminidase 2)
- CD81 (CD81 molecule)
- AMPD1 (adenosine monophosphate deaminase 1)
- TGM2 (transglutaminase 2)
- PKP3 (plakophilin 3)
- NOC2L (NOC2 like nucleolar associated transcriptional repressor)
- NFIL3 (nuclear factor, interleukin 3 regulated)
- TDRD3 (tudor domain containing 3)
- ACSF2 (acyl-CoA synthetase family member 2)
- COCH (cochlin)
- BMP3 (bone morphogenetic protein 3)
- LMO4 (LIM domain only 4)
- ATP2B3 (ATPase plasma membrane Ca2+ transporting 3)
- METTL4 (methyltransferase 4, N6-adenosine)
- NRSN2 (neurensin 2)
- APIP (APAF1 interacting protein)
- ATAD2 (ATPase family AAA domain containing 2)
- RPAP1 (RNA polymerase II associated protein 1)

Down-regulated or lower (27):
- AKR1C1 (aldo-keto reductase family 1 member C1)
- ANKHD1 (ankyrin repeat and KH domain containing 1)
- ARL1 (ARF like GTPase 1)
- ATP6V1D (ATPase H+ transporting V1 subunit D)
- ATP9A (ATPase phospholipid transporting 9A)
- BABAM2 (BRISC and BRCA1 A complex member 2)
- BATF (basic leucine zipper ATF-like transcription factor)
- BZW1 (basic leucine zipper and W2 domains 1)
- CENPC (centromere protein C)
- CHIC2 (cysteine rich hydrophobic domain 2)
- CHMP6 (charged multivesicular body protein 6)
- CIAO3 (cytosolic iron-sulfur assembly component 3)
- DAXX (death domain associated protein)
- EML3 (EMAP like 3)
- FBXW4P1 (F-box and WD repeat domain containing 4 pseudogene 1)
- FOLH1 (folate hydrolase 1)
- GDI2 (GDP dissociation inhibitor 2)
- HFE (homeostatic iron regulator)
- HLA-DQB1 (major histocompatibility complex, class II, DQ beta 1)
- LAGE3 (L antigen family member 3)
- MYL9 (myosin light chain 9)
- NOLC1 (nucleolar and coiled-body phosphoprotein 1)
- PIP4K2B (phosphatidylinositol-5-phosphate 4-kinase type 2 beta)
- PRKACA (protein kinase cAMP-activated catalytic subunit alpha)
- PSME2 (proteasome activator subunit 2)
- SATB1 (SATB homeobox 1)
- TRAM2 (translocation associated membrane protein 2)
